Organism: Homo sapiens
Source: Harmonizome dataset LINCS L1000 CMAP Signatures of Differentially Expressed Genes for Small Molecules
Set type: small molecule perturbation
Association: gene-small molecule associations by differential expression of gene following small molecule perturbation
Measurement: gene expression by L1000 assay

Increased expression (63):
SULF1, RCAN1, AQP1, ID2, CLDN3, FHL1, ADH1B, H2BC5, MAGEA3, SERPINA1, KCNMA1, NEBL, IFITM2, MAN1A1, H1-2, RAPGEF5, FLT1, HLA-DQA1, PLA2G2A, CFB, ALDH1A3, PRKAR2B, MGP, GLUL, EFEMP1,
CD59, CXCL10, HGF, IGFBP2, 1060P11.3, TMEM176A, SNX10, PCK1, MAGEA6, DEPP1, THBS2, ITGA4, TMEM158, TMEM176B, STC1, JUN, ADD3, PLVAP, RGS5, EGR1, IFITM3, POSTN, GADD45B, RUBCNL, SCG2,
CD99, GNG10, IFITM1, ADIRF, IER3, CFH, CD36, IGFBP5, CCND2, MAP7, DYNLT3, AEBP1, SERPINA3

Decreased expression (156):
KPNA2, AKR1B1, TUBB2A, CRNKL1, TSKU, RPP38, COIL, RBM15, SUV39H1, ATMIN, MARCKS, JMJD6, DKK1, USP1, NCK1, DNAJB1, CDC25A, RHOF, DLK1, MRFAP1L1, RANBP2, TEFM, DDX21, MED13, IGKC,
TBC1D4, DYRK1A, NET1, GEMIN4, JCHAIN, CSE1L, TXLNA, NXT1, MAP3K4, DNMT3B, RAE1, KDM5B, HOPX, YTHDF2, STIL, CASP7, PUF60, TFAP2C, UMPS, CRK, PLAGL2, MSH6, STK17A, PLK2, DDX28,
KEAP1, CCNF, KIN, TSC22D2, TFB2M, GABPB1, TIMM9, NRIP1, SIRT1, SLC38A2, IGKV4-1, AKR1B10, ZBTB11, NUP98, FOXJ3, CANT1, PPM1D, RANBP6, SLC61A1, WEE1, FASTKD5, DNAJA1, MAK16, TXNDC9, BIRC2,
MBNL2, ZNF146, KAT6A, RAPGEF2, DHRS2, HSPH1, ZNF451, SACS, MTF2, PDZD8, MAFF, RREB1, SLC7A1, PSMG2, NAA15, NUP62, PRP4K, AURKA, PPIF, NUP153, ADNP, TBP, POU2AF1, PLK1, WAPL,
HMOX1, BLCAP, MAPK6, WAC, FEM1B, SLC20A1, PATZ1, BAZ1A, TGFBR2, HSPA8, TASOR2, FRAT2, IGKV1-5, BAG5, BTBD3, NGDN, CRKL, DLGAP5, CKAP2, TCN1, CDC25B, SMAD3, CEBPZ, CEBPA, CCNA2,
ADO, ACBD3, CHSY1, MED17, GGNBP2, SIAH2, FOSL1, XBP1, ISG20L2, RNMT, DBF4, GSPT2, SCAF8, ARID4B, RNF6, SLC30A1, SIX1, POLR1C, RBM39, IST1, YTHDF3, PDS5B, YTHDC1, INPP1, CHERP,
NOL11, HERPUD1, SMG8, CHORDC1, USP6NL, CDCA4

Gene list: BRD-K77681376_2-morpholino-N-((4-nitro-1H-benzo[d]imidazol-2-yl)methyl)-9-(thiophen-3-yl)-9H-purin-6-amine_HEPG2_6.0_h_10.0_um
